HFM1
Homo sapiens, CM4AI KOLF21J CRISPRi Gene Perturbation Atlas, Harmonizome

Up-regulated genes (224):
ACE2, ADGRF1, ADGRF4, ADGRF5, AMY2A, ANGPTL5, AP2A2, APOC2, APOC4, APOL3, ARF1, ARHGAP45, ARMH2, ASB15, ATG5, AVPR1A, B3GNT6, BACC1, BANF2, BDKRB1, BMP3, BMX, BPIFC, C15orf62, C1orf52,
C22orf42, C3orf80, CALML4, CBR3, CCDC187, CCR7, CD1C, CD99, CDC42BPB, CDC42EP2, CDH22, CFAP184, CFAP99, CHORDC1, CHTOP, CIMAP1D, CIMIP2A, CLEC17A, CMC1, CNTF, COG6, CPLX3, CPNE6, CTNNAL1, CYB561D1,
CYP1A1, CYP3A4, DDX53, DGAT2L6, DOCK4, DOK7, DRC1, DRC5, DYNLRB2, DYNLT4, EFCAB3, ELAVL2, ELOA, ENKUR, ENTPD3, EOMES, ERICH4, EVPLL, EXOC1L, FAAH2, FAM177A1, FIBIN, FLRT1, FMR1NB, FOXN1,
FPR1, FRMPD1, GADL1, GFAP, GHDC, GIPC3, GOLGA8K, GOLGA8R, GPAT2, GPR151, GPR25, GRB7, GRIN2C, GRIN3B, GSG1L, GUCY1A1, GULP1, HCRTR2, HES3, HHATL, HNF1B, HPX, HRG, HS3ST3A1, HSD17B6,
HSD3B7, HTR5A, HYAL4, IFITM10, IFNK, ITGAL, ITIH3, ITPKA, KCNK7, KIF15, KLHL28, KRT80, KRTAP9-3, LAMP3, LCN1, LCN15, LIMK2, LITAFD, LMF2, LMNTD1, LOC124906892, LPAR5, LTBR, LYL1, MAB21L2,
MAMDC2, MAMLD1, MBD2, MCHR2, MNX1, MOSMO, MPO, MRPL54, MS4A6E, MUC5AC, MYL10, MZB1, NKAPL, NOL11, NOP14, NOTUM, NR0B1, NUGGC, NUP54, NUPR1, ODAPH, OLFM4, OLIG1, OR11A1, OR1D2,
OR52A5, OR5P3, OSBPL5, OTOF, OTP, P2RX1, P2RY6, PCDHGA3, PDILT, PGA4, PHF24, PITX1, PITX3, PLEKHA5, PNPLA2, PRG4, PSPC1, PTPN22, RAB21, RAB2A, RAET1E, RGS2, RHAG, RHOXF1, RNF125,
RSRC1, SAMD7, SAR1B, SCG3, SERPINA12, SIX6, SLC22A8, SLC25A53, SLC28A1, SLC38A12, SLC52A2, SLITRK6, SNAPC1, SP9, SPATA31H1, SPINK13, SPINT3, SPRED3, SRPK3, STAT6, STIMATE, SYTL4, TLDC2, TLR4, TLR7,
TLR8, TLX2, TMEM86A, TMEM95, TMIGD3, TPTE, TREH, TRIM7, TUBA4B, TVP23B, TXNDC8, UPP2, UTRN, VAMP2, WFDC10A, XRCC4, ZC3H12D, ZCCHC12, ZCCHC7, ZMYND12, ZNF480, ZNF532, ZNF585B, ZNF662
